Organism: Homo sapiens
Source: Enrichr library RNAseq Automatic GEO Signatures Human
Set type: genes differentially expressed between conditions of a GEO RNA-seq study

Up-regulated or higher (250):
AC009299.4, AC254788.1, ADAMTS4, ADAMTSL4, AGAP2, ALDH3B1, ANKRD46, AP3B2, APOE, APOL1, APOL2, APOL3, APOL6, ARAP3, ARHGEF15, B2M, B3GNT3, BATF2, BIRC3, BSN, BST2, BTN3A1, BTN3A2, BTN3A3, C4orf46,
CASKIN1, CASP7, CAVIN1, CCL20, CCL5, CDC27P3, CDH3, CDK6, CFB, CH25H, CHRD, CLCN2, CMPK2, CNTNAP1, CTC-559E9.9, CTD-2132N18.3, CTSL, CTSO, DAPP1, DDO, DDX60, DDX60L, DGLUCY, DHX58, DTX3L,
E2F7, EGLN3, EPHA2, EPSTI1, ERAP1, ERAP2, ETV7, F2RL1, FAS, FGD5, GALNT18, GASK1A, GBP1, GBP4, GEMIN5, GFY, GRIP2, HEG1, HELZ2, HERC5, HERC6, HLA-A, HLA-B, HLA-C, HLA-DRA,
HLA-F, HSH2D, HSPB9, HSPG2, HYAL1, HYDIN, IFI16, IFI27, IFI30, IFI35, IFI44, IFI44L, IFI6, IFIH1, IFIT1, IFIT2, IFIT3, IFIT5, IFITM1, IFITM2, IFITM3, IFNB1, IFNL1, IFNL2, IFNL3,
IFNL4, IGF2, IGFL1, IL15RA, IL22RA1, IL32, INSYN1, IPPK, IRF1, IRF7, IRF9, ISG15, JADE3, JAZF1, KCNN3, KIRREL1, KLF4, KRT17, LAMB3, LAMC1, LAMP3, LAP3, LGALS3BP, LHFPL6, LIF,
LMNB1, LTB, MAPK8IP2, MCAM, MLKL, MMD2, MMP15, MOV10, MX1, NALF2, NAV2, NLRC5, NMI, NPR3, NR3C1, NRIP1, OAS1, OAS2, OAS3, OASL, OTUD1, OXSR1, P2RX7, PARP10, PARP12,
PARP14, PARP9, PCGF5, PEDS1, PKD1P1, PKD1P6, PLAAT4, PLSCR1, PML, PNPT1, PODXL2, POLH, PPARGC1A, PRDM11, PROCR, PRODH, PSD4, PSMB8, PSMB9, PTPRU, RAB3IL1, RAET1L, RENBP, RHCG, RIGI,
RNF213, RORC, RP11-1212A22.1, RP11-134F2.8, RPP25, RSAD2, RTL9, RTP4, S100A9, SAMD9, SAMD9L, SAMHD1, SCML1, SCN3A, SECTM1, SFXN1, SH3D19, SHANK3, SHFL, SLC15A3, SLC16A1, SLC1A3, SMAP2, SMIM13, SMPD3,
SMTNL1, SNPH, SOAT1, SP100, SP110, SPATS2L, SPRY4, STARD4, STAT1, STAT2, STOM, SYP, SYPL1, TAP1, TAP2, TEX19, TLR3, TMEM145, TMEM151A, TMEM198, TMEM62, TMEM97, TNF, TNFAIP3, TRAF5,
TRANK1, TRIM14, TRIM21, TRIM22, TRIM34, TRIM56, TRIM69, TYMP, U82695.5, UBA7, UBE2L6, UNC13A, UNC93B1, USP18, VANGL2, VGF, VPS26C, XAF1, XXBAC-BPG181B23.6, XXBAC-BPG246D15.9, YRDC, ZBTB47, ZC3HAV1, ZDBF2, ZNFX1

Down-regulated or lower (250):
ABCC5, ABLIM1, ACADSB, ACO1, ACTR2, AGPAT1, AHCYL1, ALCAM, ALDH5A1, ANKRD22, AOC1, AP2B1, AP3M1, API5, ARB2A, ARPC5, ARPP19, ASNSD1, ATG2B, ATP6V1C1, ATP8A2, ATP9A, B4GALT1, BCAS1, BCAS4,
BMPR2, BNIPL, BPNT2, BUD13P1, C3orf38, CAPN2, CAPZA1, CBX5, CCND1, CCNDBP1, CD2AP, CD36, CERS6, CETN2, CGNL1, CHMP3, CHP1, CLN8, CLSTN2, CLUHP10, CLUHP4, CNNM4, COPG2, CPA4, CPD,
CSF1, CSNK2A3, CUL4B, CUL5, CXXC4, CYP2B7P, DACH1, DCAF12, DCPH1, DDAH1, DDI2, DDX50, DDX6, DENND6A, DNAJC22, DRC9, DUSP16, DUSP22, DUX4L18, DUX4L19, EEF1A1, EEIG2, EIF4EBP2, ELAPOR2, ELMOD2,
ENPP4, ERMP1, FAM217B, FAM32A, FECH, FITM2, FRA10AC1, FRS2, FYTTD1, GLCE, GLTP, GLUL, GNB4, GPAM, GPR107, GPRC5A, GTF2I, GTF2IP4, H2BC8, HBP1, HMGCLL1, HNRNPA0, HNRNPA1, IDS, IGFBP5,
IGSF3, IL13RA1, INO80B-WBP1, IREB2, ITGB1, ITGB8, KCNF1, KCNK1, KCNMA1, KIAA0232, KIF5B, KIFAP3, KLF8, LEPROTL1, LGI1, LIMA1, LIN28A, LITAF, LONRF2, LPGAT1, LRBA, LRRC75A, MAN1A1, MAOB, MAP1LC3B,
MAVS, MBOAT2, MCRIP1, MCU, MCUR1, MECP2, MEX3A, MLEC, MMGT1, MPP2, MSI2, MUC16, MXD4, MYH9, MYOF, NAALADL2, NANOS1, NCOA2, NDST4, NEBL, NEURL1, NIPAL2, NNT, NUDT16L1, NUDT3,
OAZ2, OLFM1, PAFAH1B1, PARM1, PARVA, PBX1, PC, PCDH18, PCDHA11, PCDHB16, PCDHB2, PGAP1, PGR, PHACTR2, PHF6, PKP1, PPFIBP1, PPIP5K2, PPM1F, PRKAR2A, PRKG1, PTAR1, PTPN11, PXMP4, RAB13,
RAB7B, RALGAPA2, RASL11B, RB1CC1, RBFOX2, RBM3, RBMS2, RCC2, REPS2, RGPD5, RHOBTB1, RNF11, RP1-34B20.21, RP11-680E19.2, RTN4, SCOC, SEC61A2, SEMA3B, SERINC1, SERTAD4, SGMS2, SH3BGRL, SHISA2, SLC25A18, SLC25A24,
SLC35D2, SLC39A10, SLC40A1, SLC4A8, SLC9D1, SMARCC1, SMIM14, SORT1, SOX4, SOX5, SPTLC2, SPTLC3, SUDS3, SUSD2, SYNPO, SYT1, SYTL2, TAF9B, TDG, TENT5C, TFDP2, TGFBR1, THAP12, TMCC1, TMEM168,
TMEM87A, TMEM9B, TMPRSS11E, TMX4, TOR1B, TUBA1A, TXNRD1, UBE2A, UBE4B, UBFD1, UBXN2B, UGCG, VPS41, VTCN1, VTI1B, WDR26, WDR37, WFIKKN1, YPEL5, YTHDF3, ZBTB7A, ZC3HAV1L, ZNF322, ZNF664, ZNF778

Set: Lin28A Modulates Splicing Programs GSE71012 2
Study: GSE71012
